Organism: Mus musculus
Source: Enrichr library RNAseq Automatic GEO Signatures Mouse
Set type: genes differentially expressed between conditions of a GEO RNA-seq study

Up-regulated or higher (250):
1700020L24Rik, Abcc4, Abcc8, Adora1, Afap1l1, Akr1b7, Alcam, Anxa1, Apoc1, Aqp5, Arhgap6, Arhgef3, Arhgef40, Asph, Atp11a, Atp2c2, Atp6-ps, Avil, Bace2, Baiap2, Bmal1, Ca8, Camsap2, Capn5, Capn8,
Cd24a, Cdc42ep1, Cdk20, Cenpb, Cenpm, Chn2, Cldn18, Clic6, Clu, Col18a1, Cotl1, Cpm, Creb3l1, Cryz, Ctsc, Ctsl, Cpn1, Cyp2c29, Cyp2c65, Cyp2d10, Cyp2d34, Cyp2d9, Degs1, Dhx58, Dock11,
Dtx4, Ecscr, Eif2ak2, Eml1, Enpp1, Enpp4, Enpp5, Epsti1, Ergic1, Ern2, Eya2, Fabp5, Far1, Fetub, Flot2, Fndc3b, Foxa1, Foxa3, Fxyd3, Fzd4, Galnt12, Galnt4, Galnt7, Galntl6, Gbp3,
Gkn3, Glul, Gm13410, GM20425, Gm2541, Gm29718, Gm5431, Gm6969, Gnat3, Golm1, Gpat4, Gprc5b, Gprc5c, Gsap, Gsdma2, H2-T22, Hgfac, Hif3a, Hmgcs2, Hoga1, Hpgd, Hpn, Hr, Hrct1, Hsh2d,
Dap, Ibtk, Ica1, Id1, Ifi44, Igfbp4, Irgm1, Isg20, Kansl1l, Kat2a, Kcnk10, Kcnq1, Kctd17, Kif12, Lgr4, Lmo4, Lrg1, Lrrc26, Ly6e, Lyst, Lyve1, Macc1, Maml2, Mansc1, Map3k5,
Mllt3, Mlph, Mmp28, Mpzl1, Msi2, Mtcl1, Myo1b, Myrf, N4bp2l1, Naaladl2, Nab1, Naga, Nbea, Ncmap, Ncoa3, Ndrg1, Nek7, Nfkbiz, Ngly1, Ninj1, Cnp, Oasl2, Id3, Pgc, Pglyrp1,
Phf11d, Phldb2, Pitx2, Pla2g4a, Plat, Pllp, Podxl, Pou2af3, Ppp2r1b, Prdx4, Pter, Pthlh, Ptpn9, Rab27a, Rab27b, Rab3d, Rap1gap, Rasef, Reep5, Rgs13, Rgs7bp, Rhobtb1, Rigi, Rin2, Rnase4,
Rnf141, Rnf26rt, RP23-281F13.1, Runx1, Sema3c, Senp6, Serpinf2, Sgms1, Sgpp1, Sgsm3, Sh3bgrl3, Sh3pxd2b, Shf, Shisa5, Sidt1, Slamf9, Slc45a3, Slc66a2, Slc6a9, Slfn2, Slfn4, Slfn5, Smim14, Snx10, Snx33,
Soat1, Socs3, Sp100, Spats2l, Stard10, Stk39, Sult1a1, Sult1c2, Tanc2, Tc2n, Tfcp2l1, Tff2, Tff3, Tgm2, Thsd4, Tirap, Tlcd3a, Tmem154, Tmem213, Tmem63a, Tmem64, Tnfaip8, Tns2, Tor1aip1, Tox,
Tox3, Tpd52l1, Trafd1, Trf, Trim30a, Trim44, Tst, Ttc39a, Txndc12, Ugt2b35, Vars1, Vldlr, Vsig1, Wars1, Wnk2, Wnt11, Wtip, Wwc2, Xrcc5, Zbp1, Zbtb16, Zdhhc15, Zfp385b, Zfp503, Znfx1

Down-regulated or lower (250):
Gp1bb, Kcnk5, Myrfl, Lct, Crip1, Tldc2, Aoc1, Mkrn1, Clec2h, Kank1, Sipa1l1, Slc2a5, Pgm1, Mpp1, Rab11fip3, Prxl2b, Cisd3, Aldh16a1, Gstm3, Utp14b, Slc2a7, Camk1d, Edn2, Slc16a10, Nherf4,
Reg4, Faah, Pstpip2, Dgat1, Mtm1, Naip1, Scd2, Abcb1a, Mep1a, Ms4a18, Prkcz, Myo7a, Ush1c, Btd, Cnnm4, Dhrs11, Neurl1b, Ttc39c, Hkdc1, Myl7, Fmo4, Scin, Slc16a5, Prr15, Slc5a4a,
Slc4a4, Gm11437, Alppl2, Dgkq, Cyp4b1, Sult2b1, Mertk, Npc1l1, Anxa13, Cldn15, Aldh1b1, Phlpp2, Abcc2, Sgpl1, Lrrc19, Fam98c, Slc47a1, Smlr1, Ms4a10, Prkaa2, Daglb, Btnl6, Guca2b, Ehhadh, Ankrd40cl,
Pde9a, Gchfr, Pde5a, Hsd3b3, Slc25a37, Cyp4f14, Cyp4v3, Fchsd2, Tesk2, Pfkfb4, Enpep, Slc39a5, Bmp3, Chp2, Dock8, Isx, 1600014C10Rik, Slc6a19, Vdr, Plcb3, Cyp4f40, Mall, Nat8f4, Slc25a15, Arsa,
Elovl6, Cds1, Dpp4, Rnf186, Cox7a1, Slc13a2, Slc7a15, Aamdc, Mrm1, Cobl, Dab1, Mical1, Atp6v0e2, Ace, Slc36a1, St3gal4, Atp6v0a2, Vwce, 5730596B20Rik, Ank, Abcg8, Ugt1a7c, Adh4, Mgat4c, Bcl2l15,
Slc7a8, Soat2, Gdpd1, Asah2, Slc43a2, Wsb1, Tmem120a, Hnf4g, Trim31, 2010106E10Rik, Ppp2r5d, Pla2g12b, Ky, Trim36, Dennd3, Sec16b, Abcg5, Dnm1, Mme, Cyb5r3, Sccpdh, Clic5, Smpd2, Sesn1, Hexa,
Epb41l3, Nlrp6, Aldh3b1, H2-T7, Hook1, Mfsd6l, Rtkn, Ceacam18, Xpnpep2, Fam13a, Mgam2-ps, Septin5, Acsl3, Ces2e, Slc5a6, Coro7, Als2, Slc23a2, Gnpda1, Pld1, Adh6a, Ksr1, Slc26a6, Ggt1, Nomo1,
Lipe, Naaladl1, Gm43540, Ppfia3, Slc15a1, Pcnx1, Maoa, Mgam, Ano6, H2-Q10, Tmem253, Mmd, Gpr155, Tmem82, Slc6a20a, Adtrp, Mptx2, Osbpl6, Lnx1, Slc10a5, Cryl1, Lclat1, Slc5a11, Ptprh, Lrp4,
Ppm1j, Cndp1, Hectd3, Treh, Efna1, Erich4, Camta2, Sis, Cnpy1, Blnk, H2-T3, Pnp2, Clec2e, Tmem86a, Acp6, Ccl25, Khk, Gcnt4, Hoxa3, Ces1f, Tef, H2-Q2, Itih5, Slc60a2-ps1, Dqx1,
Tubal3, Tmem238l, Baiap2l2, Tcn2, Mlxipl, Dpyd, Slc35e2, Abhd18, Cndp2, Smim24, Hadh, Tmem236, Dpep1, Acot11, Nr1i3, Slc26a3, Sik3, Tbc1d24, Acad11, Greb1, Pcyt2, Slc51a, Btnl1, Snrpn, Inpp4a

Gene set: Degree Dictates Susceptibility Braf-Driven GSE106330 2
Study: GSE106330
